Set: MBNL1
Organism: Homo sapiens
Source: Harmonizome dataset LINCS L1000 CMAP CRISPR Knockout Consensus Signatures
Set type: gene perturbation
Association: gene-gene associations by differential expression of gene A following perturbation of gene B
Measurement: gene expression by L1000 assay
muscleblind-like splicing regulator 1.  (NCBI Entrez Gene Database, 4154)
Link: https://ncbi.nlm.nih.gov/gene/4154

Increased expression (250):
GAPDH, S100A8, ANXA3, S100A9, CNTN1, CHI3L1, CDA, AQP9, BASP1, FPR1, ENC1, ARMCX2, CRABP2, IFITM1, MAFB, PLBD1, F2RL1, CPS1, WDR7, SPRY1, GSTM3, PLAAT4, SLC25A13, CPM, MIR22HG,
SOCS2, OLFM4, CHST15, C5AR1, DNAJA3, PRDX2, S100A12, F2R, CD14, PCP4, GLUL, CHKB, L1CAM, TMT1A, CYP4F3, RBM47, PTPRK, DAPK1, ATP5MJ, SPINK1, NDUFA3, FGA, CXADR, CFI, CXCR4,
UQCR11, ENTPD4, RPL36, LCP1, HNMT, FIS1, NDUFA7, MECOM, PLTP, IDH1, TMEM243, AGAP1, KLK11, KLF2, CPVL, TMSB15A, MMP9, ARID4A, BST2, COX5B, TCN1, OLFM1, IFI30, TUBA4A, AKIRIN1,
NBEA, LTF, GNAS, TLE1, SMARCD3, HK2, TXNL1, ABAT, PEG10, HMGN3, CTSS, ZNHIT1, CYP1B1, IGF2BP3, UCP2, RHOB, ELOVL5, CASP10, E2F5, LCN2, MUC4, PTPRN2, NCAM1, SOX11, LBH,
PLAT, F5, BPIFA1, VPS4B, KLK5, LILRB2, ATP5MF, C7, NAMPT, CYBA, MAB21L1, SHTN1, TAGLN, ZNF423, PBK, FCGR3B, POLR2L, THEMIS2, ABHD3, LRBA, PDIA4, CD163, CNTNAP2, GPX7, NDUFB7,
CAMP, NSA2, MMD, IL1RN, ISL1, ASAH1, DYNLT1, NMU, BPHL, FGB, TXNL4A, LILRA2, MSMB, EIF2S3, CGRRF1, BEX1, FGL1, LAMB1, CFB, LSM1, PNMA8A, SNAI2, SELENOP, APOC1, AKAP8,
PPP2R2B, MXRA7, OXA1L, ADGRE2, NDUFS4, FTH1, DTX4, YPEL5, EIF3F, TIMM13, MARCKSL1, L1TD1, ALOX5, RARRES1, NID2, PCMTD2, GALNT6, FBXO34, CAPN3, KLF13, PIPOX, MSLN, ALDH3B1, CDCA4, LOX,
SGK1, BCHE, PUDP, POU2AF1, PIKFYVE, PDGFD, CCNB1, TBC1D9B, TPD52L2, NDUFB1, CEACAM8, CD46, FKBP1B, BAG1, ALDH7A1, H2AC25, PIGP, PPL, FCN1, PPP1CA, CGA, ADAM9, MNDA, INHBB, POLR2J,
RAB11FIP1, RNF44, FAIM, TIGAR, ATP6V1G1, SIK1, MAB21L2, TSPAN31, CLEC7A, FKBP11, APPBP2, MBNL2, SC5D, ZBED2, PSMB10, TBX2, COX7B, TM7SF2, RAB5IF, PCLAF, BEX3, UXT, CHD7, FZD2, CXCL8,
ATP6V1F, FGG, FKBP14, ALDH2, HCK, NDUFS8, S100A4, RBM3, CD9, ITGAM, DHDDS, MOSPD1, GSTP1, CXCL10, ASCL1, CALD1, NUDT15, FOXF1, JAKMIP2, EIF2AK3, GTF2IRD1, HK3, SLC7A7, CRABP1, PTPN13

Decreased expression (248):
MBNL1, SLC1A1, CXCL12, MAP7, SERPINE2, XIC, DCUN1D4, NTRK2, MAGEA3, SRGN, SPOCK1, CPA3, GPNMB, NNMT, PMP22, HSPA1A, DST, INHBA, KRT15, CMAHP, GRIA2, PPP1R3C, RCAN1, SMARCA2, CD59,
CHAC1, CCNA2, FOSB, SSBP2, SLC39A8, MAOB, IGFBP4, CXCL1, SRPX, SCGB2A2, MALL, PWP1, ENTPD6, MYBL1, CXCL2, RAD23B, VCAM1, TFRC, APOBEC3B, HS2ST1, PRUNE2, XYLT1, MAL, MYB, PDE4B,
ASNS, DEPTOR, TRPS1, FABP7, KRT19, SCGB1D2, BTF3P11, CPB1, RAMP3, ANXA1, KRT14, EDIL3, NAV3, ARL6IP5, ACD, NUCKS1, ZEB1, CDC20, RELB, COPS7A, DDAH1, TPBG, PYGB, TEX10, AXL,
ADRB2, STK10, NEBL, CRYBG1, CXCL5, HEPH, ANPEP, MAN1A1, IRF6, MLF1, TMEM14A, HOXB7, GMPS, ENPP4, TSPAN7, RADX, PRAME, COL15A1, SPRED2, BAMBI, MMP3, BGN, GNG12, EGR1, TFDP2,
TAF15, ITGA10, LAMP3, HAPLN1, UGT2A3, WWTR1, RGS1, ACOT7, SERPINA5, DLK1, BMP7, ITGA5, IL33R, ZIC1, H1-0, APOD, SLC20A1, MCTP1, GUCY2C, NCALD, CORO1C, PRKCA, PSAP, LUC7L3, KLF4,
TARP, BAG3, C1S, COL2A1, SERPINA6, RNF146, RAI14, LMCD1, EAF2, DCHS1, MAGEA12, ACSM3, ENO1, SOX10, DAB2, SLC3A1, GPM6A, PIP4K2A, XBP1, SLC6A8, LEPR, FGF13, SERPINA3, SPEN, JCHAIN,
SERPIND1, WIF1, PDZRN3, DNAJB4, BMI1, NPR3, SYNM, AQP1, TMEM47, PIP5K1B, HLA-DRA, EMP2, ARNT2, EEF1A2, RUNX3, DHRS2, SLC18A1, G3BP1, CHRDL1, OGA, MGP, XPNPEP1, ZNHIT6, PACSIN2, KIFAP3,
TNFAIP6, CELF2, RBM34, SERPINA1, SLC1A5, PXMP2, TEAD4, GNAQ, ANP32B, FRY, NDRG1, TRIB3, AMMECR1, LYZ, COL6A2, LGALS1, ASPH, IRX5, RRAGA, AZGP1, ESM1, PEA15, CYB5R3, CYTL1, FLT3,
PSIP1, RANBP9, ENPP2, CD96, POSTN, HOMER3, NDNF, CCNF, RAB3B, PSAT1, DDX10, NTS, CALCRL, SDC4, MIA, PSMF1, ORC1, AAGAB, ACAN, MACF1, MAP1A, SCRG1, RPIA, DIAPH2, BIRC3,
UPF2, PTBP2, SIAH2, ZDHHC14, DCPS, CSPG4, CD69, SELE, SFRP1, ITPRID2, OCRL, STK38L, ATXN1, UNG, CAVIN1, PRKACB, GARS1, ZSCAN18, IL24, SPRY4, MGLL, FXYD3, IL13RA2
